Organism: Homo sapiens
Source: Enrichr library Gene Perturbations from GEO
Set type: genes differentially expressed after knockdown, knockout, mutation or overexpression of the named gene
Resource: http://www.ncbi.nlm.nih.gov/geo/

Up-regulated or higher (269):
ADAMTS7, AICDA, AIM2, AK6, ALPK1, ANKK1, ARHGAP4, ARHGDIB, ARPC3, ASNS, ATAD1, ATF4, ATP5F1E, ATP5IF1, ATP5ME, ATP5MG, ATP5PD, ATP5PO, ATP6V0A1, BZW2, CACNA1I, CBX3, CCT4, CD19, CD52,
CDC45, CDK6, CENPW, CFL1P1, CHCHD10, CHCHD2, CIAO2A, CKS2, CMSS1, COMMD6, CORO1A, COX17, COX6C, COX7A2, COX7B, COX7C, COX8A, CPNE5, CR2, DAP3, DARS1, DBI, DEK, DGUOK, DUT,
EIF1, EIF3H, EIF3K, EIF3M, EIF4G2, ELF4, ELOC, EPB41L4A-AS1, ERH, ETF1, EXOSC8, EZH2, EZR, FABP5, FAM111A, FBL, FUT6, GAR1, GEMIN6, GGT6, GPAT2, GPI, GTF3A, GTF3C6, H3-3A,
H3-3B, H3-4, H3-5, H4C13, H4C2, H4C3, HCLS1, HECA, HMGB2, HMGN1, HMGN2, HMMR, HSP90B1, HSPA8, HSPD1, HSPE1, HSPH1, IER2, IFI16, IGLL5, IL4R, ILDR1, IRAG2, ISG20, ITGB7,
JCHAIN, JPT1, KLC3, KPNA2, LBR, LCE1D, LCP1, LMNB1, LOC100505502, LRIG1, LSM14A, LSM5, LSM6, LSM7, LSM8, LTB, MAGOH, MALAT1, MANF, MAT1A, MCM5, MCM6, MCM7, MDH1, MGC10814,
MLH1, MND1, MRPL16, MRPS18B, MRPS18C, MRPS31, MRPS35, MUTYH, MYL12A, MYO1C, NAA50, NAE1, NCAPG, NDUFB10, NDUFB3, NDUFB4, NOP56, NPAS3, NPM1, NSF, NUCLEOLIN, NUP37, NUP62, OAZ1, ODC1,
ORAI1, PALM2AKAP2, PARP1, PCLAF, PCNA, PDCD5, PDE4C, PDHA1, PDZD7, PHB2, PIM3, PLEK, PMPCB, POLD4, POLR2K, POU2AF1, PPP1R35, PSMA3, PSMA5, PSMA6, PSMB1, PSMB10, PSMB9, PSME2, PTTG1,
PVRIG, PXN, RAB5IF, RAD21, RAX2, RCC2, RCOR2, RFTN1, RGCC, RMI2, RNF144B, RPA1, RPA3, RPIA, RPL12, RPL13AP3, RPL17, RPL18, RPL19, RPL22L1, RPL23, RPL24, RPL27, RPL28, RPL31,
RPL34, RPL35A, RPL36, RPL36A, RPL37, RPL38, RPL39, RPL9, RPS12, RPS13, RPS19, RPS24, RPS26, RPS28, RPS6, RPS7, RPS8, SEC61B, SEM1, SEPTIN9, SERF2, SERP1, SH3KBP1, SLBP, SLC35E4,
SLC38A1, SMIM14, SMN1, SND1, SNHG15, SNHG32, SNHG5, SNHG8, SNORA7A, SNRPD1, SNRPF, SNRPG, SNU13, SNX5, SRRM2, SSBP1, ST6GAL1, STK40, TBCA, TDG, TMEM123, TMEM141, TMSB4X, TRA2B, TRMT10C,
TRMT112, TRMT5, TXNL1, TYMS, U2AF1, UBB, UBE2T, UBL5, UBOX5, UCHL1, UHMK1, UQCC5, UQCRB, UTP3, VHL, VNN2, YTHDF2, YWHAB, ZDHHC14

Down-regulated or lower (331):
ADA, AKAP1, ANAPC11, ANKRD11, ANP32B, AP3D1, ARF4, ARL2, ARPC1A, ARPC2, ATP5F1A, ATP5F1B, ATP5MC2, ATP5MC3, ATP6V0B, ATP6V0C, ATP6V1F, AURKAIP1, BAD, BASP1, BCAM, BEST1, BIRC3, BLTP2, BMP8B,
BOD1, BRI3, BRK1, BTBD6, C1QBP, CARS2, CBS, CCR7, CCT3, CD79A, CD79B, CD81, CD83, CD86, CDC42EP5, CDKN2C, CFL2, CLIC1, CLIC4, CLPP, CLTA, CNIH4, CNP, COA4, COPRS,
COPS5, COPS6, COPS9, COX14, COX6A1, CRIP1, CRTC1, CSE1L, CUTA, CXCR4, CXXC5, CYB5R3, CYP51A1-AS1, DCTPP1, DDB1, DHCR7, DNM1P35, DPH2, DRD4, DRG1, DSTN, DYNLL1, EBNA1BP2, EBP, ECE2,
ECI2, EEF1A1, EEF1D, EEF1G, EIF3A, EIF3B, EIF3C, EIF4A1, EIF5A, EMC8, ENO1, ESRRA, FBXO21, FDFT1, FKBP11, FKBP2, FTH1, FTHL17, FTL, FUS, GAPDH, GAS5, GLI4, GLRX5, GNAS,
GNB1L, GPX1, GPX4, GRN, H2AZ1, HCN4, HERPUD1, HES7, HGS, HINT1, HLA-B, HLA-DRA, HLA-F-AS1, HMGB1, HNRNPA1, HNRNPA2B1, HNRNPC, HS2ST1, IFI30, IGHM, IMPA2, IMPDH1, INPP5D, IRX5, ITPR3,
JAGN1, JTB, KHSRP, KIF1C, KLF13, KPNB1, LAGE3, LDHA, LDHB, LINC00623, LOC100093631, LRRC59, LSP1, LYPLA1, MAP7D1, MED13L, METTL26, MFNG, MIEN1, MIF, MKNK2, MPST, MRFAP1, MRFAP1L1, MRPL14,
MRPL18, MRPL34, MRPL41, MRPL51, MRPS12, MRPS2, MRPS24, MRPS26, MRPS34, MT2A, MTCH1, MYC, MYL6, NAA38, NBPF10, NBPF19, NCOR2, NDUFB2, NDUFS5, NDUFS8, NEDD8, NFKBIA, NHP2, NME1, NME2,
NOP10, NPIPA1, NPIPB3, NPIPB6, NUCKS1, P4HB, PABPC1, PABPC3, PAFAH1B2, PARK7, PCBP1, PEA15, PEBP1, PFKM, PGM1, PIGT, PKM, PNP, POP7, PPIA, PPIF, PPP1R14B, PRC1, PRDX1, PRDX4,
PRDX6, PRELID1, PSMB5, PTDSS1, PTMA, RAC2, RACK1, RARS2, REPIN1, RGS10, RHEB, RNF126, RNF7, RNH1, RPL10, RPL10L, RPL11, RPL13, RPL13A, RPL14, RPL21, RPL22, RPL23A, RPL23AP7, RPL26,
RPL27A, RPL3, RPL30, RPL36AL, RPL37A, RPL4, RPL5, RPL6, RPL8, RPLP0, RPLP1, RPLP2, RPP21, RPS11, RPS14, RPS15, RPS16, RPS17, RPS18, RPS2, RPS20, RPS23, RPS27, RPS27A, RPS2P32,
RPS3, RPS4X, RPS5, RPSA, RPSAP52, RRAGA, RRP36, RUFY1, RUNX3, S1PR4, SACK1D, SAPCD2, SCARB1, SDF2L1, SLC17A5, SLC25A3, SLC25A5, SLC25A6, SLIRP, SNRNP25, SNX3, SP100, SPAG5, SPG21, SPIB,
SRP14, SRSF2, SSRP1, SSU72, STARD7, STAU1, STMN1, STUB1, SYNGR2, TAB2, TAGLN2, TAX1BP1, TBC1D13, TCF3, THOP1, TIMM17A, TKT, TLCD1, TLE1, TMA7, TMEM11, TMEM147, TOP2B, TPI1, TPI1P2,
TPT1, TRBV5-4, TSEN34, TSPAN3, TUBA1A, TUBA1C, TUBA4A, TUBB, TUBB3, TUBB4B, TUBB6, TUFM, TWF1, TXNDC17, UBA52, UQCC3, UQCR10, UQCRH, USP39, VAMP8, VIM, VKORC1, VOPP1, VPS18, WDR18,
WIZ, YBX1, YIF1A, YWHAG, YWHAQ, ZNHIT1

Gene set: MIR142 OE human GSE28456 sample 497
Study: GSE28456
